Organism: Homo sapiens
Source: Enrichr library LINCS L1000 Chem Pert
Set type: genes differentially expressed after treatment with a drug or compound
Resource: https://clue.io/

Up-regulated or higher (76):
- RFX1 (regulatory factor X1)
- ARFRP1 (ARF related protein 1)
- SLC29A1 (solute carrier family 29 member 1 (Augustine blood group))
- F7 (coagulation factor VII)
- APOOL (apolipoprotein O like)
- ZNF862 (zinc finger protein 862)
- ASPH (aspartate beta-hydroxylase)
- PRNP (prion protein (Kanno blood group))
- LHCGR (luteinizing hormone/choriogonadotropin receptor)
- CMAS (cytidine monophosphate N-acetylneuraminic acid synthetase)
- AKR1A1 (aldo-keto reductase family 1 member A1)
- MVB12B (multivesicular body subunit 12B)
- AIF1 (allograft inflammatory factor 1)
- ISL1 (ISL LIM homeobox 1)
- CHN1 (chimerin 1)
- MARS1 (methionyl-tRNA synthetase 1)
- IFT81 (intraflagellar transport 81)
- NQO2 (N-ribosyldihydronicotinamide:quinone dehydrogenase 2)
- SPPL2B (signal peptide peptidase like 2B)
- ZNF33B (zinc finger protein 33B)
- TGFBR2 (transforming growth factor beta receptor 2)
- G6PC2 (glucose-6-phosphatase catalytic subunit 2)
- ALG8 (ALG8 alpha-1,3-glucosyltransferase)
- FERMT2 (FERM domain containing kindlin 2)
- CPOX (coproporphyrinogen oxidase)
- MAP2K2 (mitogen-activated protein kinase kinase 2)
- KLK8 (kallikrein related peptidase 8)
- ATP6V0C (ATPase H+ transporting V0 subunit c)
- IDUA (alpha-L-iduronidase)
- CDC27 (cell division cycle 27)
- SYT11 (synaptotagmin 11)
- PGGT1B (protein geranylgeranyltransferase type I subunit beta)
- SYT1 (synaptotagmin 1)
- ZNHIT2 (zinc finger HIT-type containing 2)
- TGS1 (trimethylguanosine synthase 1)
- PLSCR2 (phospholipid scramblase 2)
- GAPDH (glyceraldehyde-3-phosphate dehydrogenase)
- OR7A5 (olfactory receptor family 7 subfamily A member 5)
- ATF5 (activating transcription factor 5)
- AVIL (advillin)
- ZNF83 (zinc finger protein 83)
- LGALS8 (galectin 8)
- ITSN1 (intersectin 1)
- ITCH (itchy E3 ubiquitin protein ligase)
- SRC (SRC proto-oncogene, non-receptor tyrosine kinase)
- ZNF821 (zinc finger protein 821)
- KCND3 (potassium voltage-gated channel subfamily D member 3)
- BICD2 (BICD cargo adaptor 2)
- IGKC (immunoglobulin kappa constant)
- CD47 (CD47 molecule)
- ASPN (asporin)
- FPGS (folylpolyglutamate synthase)
- OPLAH (5-oxoprolinase, ATP-hydrolysing)
- ABCA6 (ATP binding cassette subfamily A member 6)
- PLXDC1 (plexin domain containing 1)
- ZNF783 (zinc finger protein 783)
- DTNA (dystrobrevin alpha)
- DUSP7 (dual specificity phosphatase 7)
- DHDDS (dehydrodolichyl diphosphate synthase subunit)
- LSM14A (LSM14A mRNA processing body assembly factor)
- SMAD3 (SMAD family member 3)
- SQLE (squalene epoxidase)
- CDK5R1 (cyclin dependent kinase 5 regulatory subunit 1)
- KIR3DL1 (killer cell immunoglobulin like receptor, three Ig domains and long cytoplasmic tail 1)
- PPP1R14B (protein phosphatase 1 regulatory inhibitor subunit 14B)
- TADA3 (transcriptional adaptor 3)
- GGT1 (gamma-glutamyltransferase 1)
- ATP2B2 (ATPase plasma membrane Ca2+ transporting 2)
- BMAL1 (basic helix-loop-helix ARNT like 1)
- C6orf62 (chromosome 6 open reading frame 62)
- HAVCR1 (hepatitis A virus cellular receptor 1)
- CAD (carbamoyl-phosphate synthetase 2, aspartate transcarbamylase, and dihydroorotase)
- IL17RC (interleukin 17 receptor C)
- CAT (catalase)
- SLC30A10 (solute carrier family 30 member 10)
- OGT (O-linked N-acetylglucosamine (GlcNAc) transferase)

Down-regulated or lower (59):
FGF18, CDH10, ITCH, EP300, DDX19A, NOSIP, ANKRD12, CGREF1, CREM, GABRA6, CD81, MAPKAPK5, TM9SF3, WASHC3, EHBP1, HLA-F-AS1, BABAM2, ANGPTL2, URI1, CLN3, DZIP1, NIPSNAP1, PTPN12, CLDN7, ALDH3A2,
RLBP1, DUSP10, IL21R, AK2, SMC4, HBB, BZW1, PDIA6, ID2, ANKRA2, ELAVL1, BUB1, CACNA1I, AKAP13, DOCK5, ATP2B1, CFLAR, ATP5MG, MELK, KIF14, ENPP1, IGFBP2, IGFBP1, ALOX5AP, CAPRIN1,
ARHGAP33, ASMT, BEX4, DPT, ARHGAP25, C11orf71, CROCC, DVL2, GLP2R

Gene list: CPC008 A549 6H-mls-0359128.0001-10.0
